Set: GSE205332 1 V 0 QUEUINE HUMAN
Species: Homo sapiens
Database: Enrichr library RummaGEO DrugPerturbations 2025
Study: GSE205332
Set type: genes differentially expressed after treatment with a drug or compound
Resource: https://rummageo.com/

Up-regulated or higher (486):
CD22, CBR3, GPRC5B, GAGE2E, SLC40A1, PLK3, SOHLH1, AP4S1, CHRNA2, COBL, SERPINH1, AARS1, BEND3, RRAD, TUBB6, DDN, METRNL, C3orf52, CTSL, NAB2, EMC3, CLDN4, WT1, IGSF23, FAM219A,
KANSL2, LENG1, MAP1LC3B, EIF5A2, SLC6A6, TMEM74B, RHEB, SP6, H2BC12, ANKRD13B, DAGLA, PHLDA2, AKAP8, C1QTNF12, ALPK3, ABRACL, SLC46A3, RAB6C, FZD7, ZFTA, MSI1, SERPINB8, TREML4, RCN1, LCE1F,
TPBG, AQP3, RGCC, BEX2, DSTYK, OTULINL, TRIM54, WNT11, ADGRL1, IFIT5, LYVE1, SPSB1, CCDC3, MAP3K8, FRMD3, PDCD1, UNKL, GFOD1, SLC48A1, CHRM3, DUSP15, LTF, GPR137B, ERN2, NANOS1,
IL6R, H1-2, PSMD12, LEMD1, CD300LB, ACHE, PKD2L1, MRPL41, CRYBA2, HTR3B, SLC66A1, TSPYL2, SAT2, VLDLR, HBA2, DNMT3L, SLC41A2, CDC42EP2, VSX2, KLC3, GCNT3, MDFIC, BATF3, TMEM54, TNFRSF18,
GRIP2, MMP10, DHRS3, COXFA4L2, VPS11, SLC1A2, GAREM2, FOLR3, GPN1, SRSF5, ELOVL5, FAM241B, ATP9A, RBPMS2, LMTK3, ENTPD8, HTRA3, TBC1D10A, TECTB, TENT5B, ARHGEF4, SMIM13, RBP7, CARS1, BBOX1,
TLE3, CTNNAL1, LDLRAD3, FRMD1, ADAMTS17, H2BC15, MT1X, FAM241A, ARL8B, VSIG2, PPP2CB, HCN2, HAMP, SYNGAP1, TUBB2A, KLHDC7B, UBOX5, PRKCD, DNAH10, ALOXE3, OTOF, ARL14EPL, ARHGEF2, RTBDN, KIF20B,
PLEKHH2, OGFRL1, NEURL2, CHRM4, GZMM, SFT2D3, FJX1, PELO, P2RX7, LHX6, TNFRSF4, PKN1, SLC38A1, SQSTM1, CIROZ, HSPE1, TMEM150B, CLCF1, RAB3B, PSMD11, IL5RA, ADAMTS16, KCNK13, GCSAM, HMOX1,
VSIG4, SERTAD1, RCL1, USP36, C19orf81, HSP90AB1, PLA2G4D, FTH1, CA12, IFITM10, GNAI1, NPAS4, PLA2G4C, PTGR1, SLC12A8, PPP1R27, NCCRP1, PFN4, LRRC75A, SLC6A18, RPP25L, TXNL1, REXO2, PHLDA1, GABARAPL1,
IL33R, DNAAF1, GPR65, ACSL5, ZNF622, CACYBP, TEX19, GAREM1, SLC7A7, DAGLB, CAMK2N2, CYP3A5, CIMAP1D, CARMIL2, RARB, RFPL4A, SPINK1, COL6A2, PRR20G, CBX6, FBLN5, RPS18, NR5A2, AKR1C1, PNMA1,
PITHD1, CDH20, HSPB8, YARS2, PDGFA, COL28A1, TINCR, ZBTB7A, OR6C75, MIDN, CHRFAM7A, ABHD4, UPP1, MT1M, ZSCAN2, ENO2, COXFA4L3, MUC4, KLHL21, EDARADD, ALDH1L2, FOXF2, NGDN, MMP25, CYTH2,
SDCBP2, UCHL3, TES, ATP6V1F, MAP3K14, FNDC4, GRB10, CSF1, RASIP1, SLC7A1, SEL1L3, BEST1, FBLL1, NT5DC4, POMP, MAFK, KIAA0513, CYBRD1, GALP, NPHS1, STIP1, AQP8, AMN, TAMALIN, CRHR2,
KCNK5, NTNG2, STK17B, MXI1, SLC35A4, RPL37A, TUSC3, TCAP, EEF1A2, MUC20, ARG2, FOXK1, ABHD3, ZNF593, RFLNA, TRIM21, CRTAC1, RASD1, ACTL10, CITED1, FIGNL2, C1orf105, HIC1, NAT8, GJD3,
TMEM158, WNT1, NHLRC1, ASNS, TMC2, JCAD, CYP4F11, ZNF513, FOXD1, FLCN, NOTCH2NLB, MKNK2, H2BC21, IL32, FOXC1, CALCRL, AKAP8L, SMURF1, COL4A2, NOL3, RBM47, TNXB, WDR38, TPRX2, HIKESHI,
GCLM, FKBP4, ZNF469, RRAGD, MICOS10-NBL1, VWA5B2, PRAP1, FOXQ1, GMEB1, FLVCR2, DEFB1, TCP11L2, BLOC1S2, HOXC9, RASAL1, SPECC1, TBC1D30, ZNF114, KYNU, CRYM, SLC26A11, GIPR, SELENOK, FGF13, TIPE2,
HSPD1, BLVRB, NCF2, DLX2, PTRH2, MRPS30, EMP3, SNX3, PHOSPHO1, CSRNP2, CHD6, FGR, RGS20, AP5Z1, TXNRD1, ZNF746, NOTCH3, ABCC1, TCEAL5, SOX8, ITGAM, RAB3IL1, BAIAP2L1, DIPK2B, GABPB2,
HSPB1, SH2B2, RAB31, MTURN, RBM11, SRXN1, KTI12, SRRM3, ADCY8, UBE2E2, RGS9BP, ISCA1, CTRB1, KPNA7, CCL26, RAB7A, XKRX, PBX4, RELT, SETD1B, MYC, SLC10A4, ADAD2, INKA2, SNN,
JAKMIP3, ADORA2B, SRSF12, SARNP, GOLGA6C, S100P, NIFK, ZNF296, MATN4, CARD6, OR10A6, CDYL2, LARP6, SLC7A11, STX3, CXCL8, SETD7, REG3G, RRS1, LGI3, PAQR5, CPT1A, MCEMP1, KLF4, MBOAT2,
SHISA8, SULT1C4, C11orf86, LY96, F2RL1, AMPD3, YJU2, HSPA1A, SLC35E4, TUBA4A, POLR3C, OLFM2, SH2D5, FGF18, AGO2, ZDHHC18, LRRC8E, DOC2B, NUDC, FOSL1, CA2, MAG, SH3RF2, CSRP2, MPP3,
PFKFB3, GPAT3, LDAF1, RAB40B, CDKN2A, TFPI2, LOC102724428, ERN1, SEPTIN5, SCGN, PATL2, GP1BB, BSPRY, IL11, ETS2, GDNF, DYRK3, SMARCD3, APCDD1, FAM110B, COX6B2, GBX2, PLEKHO1, GATA2, SIX1,
IL15RA, THSD4, SLC35G2, IGHMBP2, CFAP251, ATP6V1G1, KLK13, HKDC1, CYTH3, TMEM185B, ZDBF2

Down-regulated or lower (826):
A1CF, AAGAB, ABCA1, ABCC6, ABCG5, ABHD10, ABHD6, ABLIM1, ABTB3, ACACA, ACACB, ACIN1, ACKR2, ACOT1, ACSL4, ACSM3, ACSS3, ACTL6A, ADAM10, ADAM9, ADAMTSL4, ADAR, ADD3, ADGRA3, ADGRG3,
AGGF1, AGK, AGO1, AGPAT3, AIFM1, ALDH5A1, ALDH7A1, ALDH8A1, ALG10B, ALG6, AMACR, AMZ2, ANAPC1, ANAPC13, ANAPC7, ANGPTL1, ANGPTL8, ANKRD44, ANLN, ANO6, ANTXR1, ANXA2, AP3B1, APAF1, APBB2,
APLP2, APOB, APOF, ARHGAP18, ARHGEF11, ARHGEF3, ARL13B, ARL2BP, ARL6IP6, ARMC9, ARPC5, ARPIN-AP3S2, ARSG, ARV1, ASCC3, ASF1B, ASTN2, ATAD2, ATG10, ATG4C, ATP5F1A, ATP7B, ATXN10, AUH, B4GALT1,
B4GAT1, BBS2, BMPR1A, BORA, BPGM, BPIFB4, BRCA1, BRCA2, BRD7, BUB1, BUB1B, C18orf54, C1D, C1GALT1C1, C1orf115, C1RL, C2CD3, C2orf15, C2orf68, C6orf120, C6orf89, C9orf152, C9orf40, CADPS2, CALD1,
CALU, CAMK2N1, CAP1, CASD1, CBX1, CCDC102B, CCDC163, CCDC183, CCDC60, CCDC68, CCDC92, CCN2, CCNA2, CCNB2, CD248, CD2AP, CD4, CD46, CDC23, CDC45, CDK2, CDKAL1, CDKN1B, CDON, CDR2,
CEACAM1, CELSR2, CENPI, CENPS-CORT, CEP104, CEP76, CEP78, CFAP126, CGNL1, CHD1L, CHKA, CHST14, CHST15, CHST9, CLDN1, CMIP, CNOT11, CNOT8, CNTNAP3, COG6, COG7, COL2A1, COL4A5, COPB2, COPG2,
COQ2, COX15, CP, CPNE2, CPOX, CPPED1, CPSF6, CREB3L2, CRIM1, CRIPTO, CS, CSTF3, CTDSP2, CTDSPL, CTNND1, CTPS2, CYB5B, CYGB, CYP2S1, CYP8B1, DAPK1, DARS2, DCAKD, DCDC2, DDHD2,
DEPDC1, DERA, DGKK, DHDDS, DHTKD1, DIS3L2, DIXDC1, DKK4, DLAT, DLGAP5, DNAAF10, DNAJB11, DNAJC10, DNAJC11, DOCK1, DOCK4, DOCK7, DOK6, DQX1, DRAM1, DROSHA, DSN1, DUT, DYNC2I1, E2F5,
ECT2, EEFSEC, EEPD1, EFHC1, EHHADH, EIF2AK1, EIF2AK4, EIF2B3, EIF4G3, ELOVL2, ELOVL6, EML4, ENC1, ENOX2, ENPP1, ENPP3, ENTPD5, EPAS1, EPB41L2, EPHA1, EPX, ERBB3, ERLEC1, ERLIN1, ERMP1,
ERO1A, ERV3-1, ERVH48-1, ETV5, EVC, EXD2, EXOC3L4, EXOC4, EXT2, EXTL2, FAF1, FAM114A1, FAM120A, FAM161A, FAM168A, FAM171A1, FAM181A, FAM20A, FAM220A, FARP1, FARS2, FAXDC2, FBXO17, FBXO36, FBXO43,
FBXW11, FBXW8, FCHSD2, FGFR1, FKBP14, FKBP9, FKTN, FLACC1, FLVCR1, FMNL2, FNDC3B, FOCAD, FOXJ1, FOXM1, FRAS1, FTO, FZD4, FZR1, GALK2, GALNT10, GANC, GART, GDPD5, GET1, GGCT,
GINS1, GK, GK5, GLE1, GLG1, GLT8D1, GMDS, GNPAT, GNPTAB, GNS, GOLGA1, GOLPH3, GPC6, GPHN, GPR107, GPSM2, GREB1, GRK3, GSE1, GSTCD, GVQW3, GYG2, H6PD, HELZ2, HEPACAM,
HGSNAT, HIBADH, HINT3, HLF, HMGA2, HMGN1, HMGXB4, HMMR, HOMER2, HOMEZ, HOXA3, HOXD1, HPS3, HPS4, HR, HSD17B4, HSPA5, HTATSF1, IARS2, ICAM1, IDH1, IFT140, IFT172, IFT54, IFT81,
IKBIP, IL13RA1, IL1R1, IL1RAP, IL22RA1, IL7, IMMT, INAVA, INHBC, INPP5F, INSIG2, INTS14, INTS2, INTS3, INVS, IPO9, IQGAP3, IRF2, ITFG1, ITGA1, ITGA6, ITPR2, ITSN1, KAT14, KAZALD1,
KCNJ10, KCTD20, KCTD3, KDELR2, KDM4C, KIAA0319L, KIF11, KIF15, KIF24, KIF4A, KLB, KLF3, KLHDC7A, KLHL14, KLHL22, KLHL5, KLRC4-KLRK1, KRT23, KRT3, KRTAP5-3, L3MBTL4, LAMC1, LARS2, LCA5, LDAH,
LDHA, LEAP2, LEPROT, LGR5, LIMK2, LMNB1, LOX, LOXL4, LPAR6, LPIN2, LRP11, LRRCC1, LSM2, MAB21L4, MAD1L1, MALT1, MAML2, MAN2A1, MAP2K6, MAP3K13, MAP4K4, MAPDA, MAPK9, MARCHF8, MASP1,
MBL2, MBNL3, MCC, MCCC2, MCF2L, MCM6, MCM8, MED20, MEGF8, MELK, MESD, MFNG, MGAT4A, MGAT5, MGST2, MIMS2, MINPP1, MIS18A, MIXL1, MLKL, MMACHC, MMD, MMP11, MOGAT2, MORN1,
MPP3, MPZ, MPZL2, MRPS9, MTM1, MTMR12, MTOR, MTUS1, MVK, MYADM, MYBL1, MYCBP, MYLK, MYO1D, MYO5C, MYORG, NADK2, NANOGP8, NARS2, NASP, NAV2, NBAS, NCAPD2, NCAPD3, NCAPG2,
NCAPH, NCBP1, NCEH1, NCOA4, NCOA5, NCOA7, NCSTN, NDC1, NDC80, NDE1, NDUFA2, NEDD9, NEK10, NEK3, NEK4, NFATC2, NFKB1, NGEF, NHLRC1, NHLRC3, NIF3L1, NLGN4Y, NPAS2, NPEPPS, NR1H4,
NR2F1, NREP, NSD2, NSMCE4A, NT5C2, NUBPL, NUCKS1, NUDT21, NUF2, NUGGC, NUP210, OBSL1, OMA1, OPN3, OR2I1, ORC3, OSMR, P4HA1, PAICS, PALMD, PANK1, PAPSS1, PAQR8, PARN, PARVA,
PATL1, PBK, PCDHB7, PCLAF, PCMTD2, PCNA, PCNX4, PCSK6, PCSK9, PCYOX1, PDGFB, PDGFRB, PDK3, PDPK1, PDSS2, PDXDC1, PDZK1IP1, PEG10, PEX2, PFKFB4, PHACTR4, PHF12, PHKA2, PIGM, PIGN,
PIGX, PIGZ, PIP5K1B, PKP2, PKP4, PLA2G3, PLAC8, PLAGL2, PLCH1, PLEKHH1, PLGRKT, PLIN1, PLPBP, PLPPR1, PLS1, PLSCR1, PM20D1, PMS1, PNMA6A, POGLUT1, POGLUT2, POGLUT3, POLA2, POLD3, POLH,
POLR1A, PON2, PPFIBP2, PPIL1, PPM1H, PPP1R13B, PPP1R3C, PPP1R8, PRCD, PRIM2, PRIMA1, PRKAR1A, PRKCA, PRKCSH, PROS1, PRPSAP2, PRR11, PRUNE1, PTCD3, PTCHD4, PTGDR2, PTGES3L, PTP4A3, PTPRA, PTPRG,
PTPRK, PUDP, PUS10, PYGL, QNG1, QRSL1, RAB23, RABL2B, RACGAP1, RAD50, RAD51C, RAD54B, RALGAPA2, RASGRF2, RBBP4, RBBP7, RBL2, RCAN2, REPS1, RERE, REXO5, RFC4, RFX2, RFXAP, RHBDL2,
RHNO1, RHPN2, RMI2, RNASE4, RNF128, RNF144B, RNF146, RNF170, RNF20, RNF214, RPGRIP1L, RPRD1A, RPS6KA3, RTKN2, RTTN, RUMY1, RUMY2, RUMY3, RXYLT1, SAA4, SAAL1, SALL2, SAMD14, SAMHD1, SAXO6,
SCD, SCFD2, SCNN1A, SDC2, SEC23A, SEL1L, SELENOP, SELENOT, SEMA3G, SEPTIN2, SEPTIN8, SERPINA10, SERPINA7, SESN1, SETDB2, SF3B3, SGCE, SGK1, SHANK2, SHCBP1, SHPRH, SHROOM1, SIK2, SKA1, SKA3,
SKI, SLC11A2, SLC13A3, SLC16A13, SLC19A1, SLC20A2, SLC23A1, SLC24A1, SLC25A14, SLC2A10, SLC2A14, SLC2A2, SLC2A3, SLC2A9, SLC30A5, SLC35B4, SLC37A2, SLC37A3, SLC38A11, SLC39A7, SLC44A3, SLC51A, SLC5A9, SLC68A1, SLC6A11,
SLC6A14, SLC6A4, SLCO2B1, SMARCAL1, SMC1A, SMIM3, SND1, SNTB2, SNX25, SORL1, SORT1, SPAG16, SPAG5, SPDL1, SPECC1L, SPIDR, SPIRE2, SPRY1, SRARP, SRCIN1, SRD5A3, SRGAP2, SSR1, ST6GAL1, STARD13,
STK24, STK36, STK39, STOML1, STRADB, SUCLG2, SUMF1, SUPT16H, SUSD1, SVIP, SYT15, SZT2, TAF12, TAFA4, TARBP1, TASOR, TBC1D2B, TBC1D5, TBC1D7, TBC1D8B, TCF19, TCHP, TCTN2, TCTN3, TFDP1,
TFPI, TFRC, TGFA, TGFBR3, TGOLN2, TIA1, TJP3, TK2, TLE1, TLN2, TM7SF3, TM9SF2, TMBIM4, TMCC1, TMED10, TMED2, TMEM128, TMEM165, TMEM181, TMEM230, TMEM237, TMEM245, TMEM254, TMEM260, TMTC4,
TMX4, TNFRSF19, TNS2, TOP2A, TOPBP1, TOX3, TP53INP2, TP73, TPX2, TRAK1, TRAM2, TRIM10, TRIM4, TRIP13, TRPV1, TRUB1, TSPAN6, TSPYL4, TTC13, TTC21B, TTC23, TTC3, TTC39B, TTLL10, TUBB,
TUBGCP3, TUBGCP4, TXNDC5, TXNRD3, TYMS, UBE3B, UBE4B, UBR7, UGGT1, UGT2B7, UNG, USP40, UVSSA, UXT, VASN, VDR, VPS54, VSNL1, WBP11, WDHD1, WDR76, WDR91, WNK4, WWTR1, XPNPEP3,
XPO7, XXYLT1, ZBED11, ZBED8, ZCCHC14, ZCCHC24, ZFP14, ZHX2, ZKSCAN1, ZMYM1, ZNF117, ZNF318, ZNF362, ZNF385B, ZNF41, ZNF486, ZNF510, ZNF517, ZNF594, ZNF599, ZNF664, ZNF839, ZNG1A, ZSWIM5, ZWINT,
ZZEF1
